# Nystatin-134 mg/kg in Corn Oil-Rat-Liver-5d

Organism: Rattus norvegicus
Source: Enrichr library DrugMatrix
Set type: genes differentially expressed in rat or human cells and tissues after a compound
Resource: https://ntp.niehs.nih.gov/drugmatrix/

Up-regulated or higher (290):
A2m Abca8a Abhd2 Acad8 Acox2 Acta2 Afg3l2 Agt Aif1 Alas1 Apcs Apoa1 Apoe Arg1 Asgr1 Asic4 Aspg Tat Atp1b1 Atp5mf Atp6ap2 Azgp1 Bsg Btg2 C13h1orf115
C1qa C1qb C1qbp C1qc C1s C2 C3 C4bpa C4bpb C9 Calm2 Ccl11 Ccl6 Cd302 Cd63 Cd74 Cdc50a Cdh17 Cdv3l1 Cebpd Cfi Cfl1 Chdh Chpt1 Cltc
Clu Col18a1 Col4a1 Cp Cpb2 Cpne8 Ctsl Ctss Cxcl1 Cyb561 Cyb5b Cyp2c22 Cyp51 Cyp7a1 Dnajc3 Dstn Dynll1 Ebpl Ece1 Eef1b2 Lbp Eif5 Emc3 Enc1 Etnk1
F10 F5 Fasn Fbp1 Fgb Fgfr2 Fh Fmo5 G3bp2 Galnt2 Gc Gcgr Gda Glod5 Glul Gmfg Gnmt Gsap Gtf2b Gtf2ird1 Gys2 Havcr1 HIAT1 Hmgcr Hmgn1
Hmox1 Hnrnpk Hp Hsbp1 Hsd17b6 HSD3B Hspa5 Hspb8 Icam1 Ifngr1 Ifrd1 Il33 Il6r Irf2bpl Itih3 Itih4 Ivns1abp Jak3 Jtb Kat2b Kdelr2 Pnp Klkb1 Kmo Lamp1
Lcn2 Ldha Ldhal1 Lgals3 Litaf Lmbrd1 Lrg1 Lrpprc Lurap1l Lyve1 Lyz2 Manf Mat1a Mfsd2a Mgat4b Mgst1 Minpp1 Mrpl17 Mrps28 Msmo1 Mtarc2 Mtss1 Myh9 Myo1b Ndufa3
Nek6 Net1 Nherf1 Nifk Ninj1 Nme1 Nme2 Npc2 Nqo1 Nr0b2 Nrbp2 Nudt4 Nupr1 Orm1 Os9 P4hb Pacc1 Papss2 Pck1 Pcolce Pcsk6 Pdia3 Pdia5 Pdlim1 Pfkl
Pgap6 Pgcka1 Phb2 Plaat3 Plac8 Plbd1 Plpp5 Pon1 Pon2 Prkar2a Psma2 Psma6 Pts Rab17 Rarb Rbbp7 Rbis Rcl1 Retreg1 RGD1564906 RGD1565889 Rida Rnd2 Rnf130 Rnf139
Rpl10a Rpl23 Rpl32 Rps10 Rps19 Rps3a Rps5 Rps8 Rraga RT1-Da S100a9 Sar1b Scamp1 Scp2 Sdcbp Sdf2l1 Sds Sec11c Sec22b Selenof Selenop Sephs2 Serf2 Serp1 Serpina10
Serpina11 Serpina3n Serpina7 Serping1 Shb Slc16a1 Slc22a7 Slc25a10 Slc25a25 Slc38a2 Slc38a3 Slc38a4 Slc4a4 Smim14 Smpd1 Snrpel1 Snx5 Sod2 Son Sorbs1 Sptbn1 Srd5a1 Srsf5 Stap2 Stat3
Stk10 Stt3b Sub1 Sult1a1 SULT1C1 Tars1 Tgm2 Tgoln2 Timm10 Tm4sf4 Tm9sf2 Tmed2 Tmed7 Tmed9 Tmem176a Tmem183a Tmem50a Tmem97 Tnfrsf1a Tnfrsf9 Tpt1 Tram1 Tsc22d1 Tspan12 Ttn
Txndc12 Tyrobp Ube2b Upb1 Uqcrh Urah Uso1 Vdac2 Vmp1 Vtn Wbp1l Ybx1 Zc3h15-ps3 Zeb1 Zfp189

Down-regulated or lower (310):
Aadac, Abcb6, Abcc2, Abcc6, Abhd14b, Abi1, Acaa1b, Acaa2, Acadl, Acadm, Acads, Acadvl, Acat1, Acly, Acsl1, Acsl4, Adh1c, Adhfe1, Adi1, Adora3, Adtrp, Auh, Ahcy, Akr1a1, Akr1c14,
Akr1d1, Akr7a3, Alas2, Alb, Aldh3a2, Ang, Aox1, Apoa5, Apoc1, Arhgef19, Asgr2, Asic3, Atf3, Atp5f1c, Atp5f1d, Atp5mc1, Atp5mc3, Atp5po, Avpr1a, Baat, Banf1, Bckdhb, Bkgd, Bola1, Btf3,
Ca3, Canx, Cavin3, Cdip1, Cela1, Cept1, Ces1c, Ces1e, Cib1, Cideb, Cisd1, Clpx, Cmbl, Comt, Copb2, Cope, Cops9, Cox5a, Cox7b, Cpa1, Cpn1, Creg1, Crot, Csad, Ctdsp1,
Cth, Cxcl12, Cyb5a, Cyp2a2, Cyp2c11, Cyp2c6, Cyp2e1, Cyp2f4, Cyp3a18, Cyp3a23-3a1, Cyp4f6, Ddc, Decr1, Depp1, Dgat2, Dhrs1, Dhtkd1, Dio1, Dmgdh, Dpp4, Dpys, Dram2, Eef2, Ehhadh, Ei24,
Ephx1, Ephx2, Etfb, Faap24, Fabp1, Fabp7, Fads1, Fads2, Fahd2a, Fetub, Fmo1, Ftcd, Fth1, G0s2, G6pc1, Gamt, Gars1, Gbe1, Gchfr, Gclc, Gclm, Ghdc, Gjb1, Gk, Glyatl2,
Grhpr, Grpel1, Gsta2, Gstm1, Gsta3, Gstt3, Gucy1b2, Haao, Hacl1, Hadh, Hadhb, Hal, Hao2, Hmga2, Hprt1, Hrg, Hsd17b10, Hsd17b2, Ibsp, Id3, Immt, Inhbe, Insig2, Isca2, Ivd, Kank1,
Katnbl1, Kcna2, Khk, Kynu, Lage3, Lamp2, Lhpp, Lias, Lipc, LOC100125365, LOC679725, Lrp1, Macrod1, Map2k5, Mbl1, Mcee, Mdh2, Me1, Mgmt, Mif, Mpc1, Mpst, Mrfap1, Mrpl10, Mrpl15,
Mrpl16, Mrpl28, Mrpl9, Mrps24, Mrps25, Mrps5, Msrb1, Mst1, Mtarc1, Mvd, Naxd, Ndufa10l1, Ndufa5, Ndufb10, Ndufb8, Ndufs7, Nedd8, Nfe2l2, Nipsnap1, Nlgn2, Nme3, Notch2, Nptxr, Nr1h4, Nrep,
Nsdhl, Osgin1, Otc, Pbld1, Pebp1, Pecr, Pemt, Pfkfb1, Pgk1, Pgrmc1, Pkdcc, Pklr, Plk2, Pmpca, Pmvk, Ppa1, Ppp1ca, Ppp1r3c, Ppp4r3a, Prdx1, Prdx2, Prdx4, Prg2, Prlr, Proc,
Prodh1, Prodh2, Prph, Psma1, Psma4, Psmb3, Psmb7, Psmc2, Psme1, Psmg1, Ptgis, Ptgr1, Rab29, Rbp1, Rcbtb2, Rdh16, Reep6, Retsat, Rnase4, Rpl10, Rpl39, Rps11, Rps15, Rps20, Rps6,
Rpsa, Samm50, Sccpdh, Sdhb, Sdhd, Selenbp1, Serpina3c, Serpina3m, Serpind1, Sert1, Shmt2, Sigmar1, Slc10a1, Slc22a1, Slc22a18, Slc25a20, Slc25a30, Slc2a2, Slc37a4, Slc39a4, Slc66a2, Slc6a13, Slc7a9, Slco2b1, Smad5,
Snrnp25, Sod1, Sparc, Spcs3, Spp2, Srsf11, Ssna1, Stac3, Stbd1, Stmn1, Stmp1, Suclg1, Sult1e1, Sult2a1, Swi5, Tacr1, Tent2, Timm13, Tln2, Tmcc2, Tmem14c, Tmem205, Tmpo, Tsku, Tst,
Tubb4b, Ugdh, Ugp2, Ugt2b15, Urod, Use1, Vkorc1, Wbp2, Zfp36l1
